Organism: Rattus norvegicus
Source: Enrichr library Disease Perturbations from GEO
Set type: genes differentially expressed in disease samples or models against controls
Resource: http://www.ncbi.nlm.nih.gov/geo/

Up-regulated or higher (292):
Ackr1, Actb, Agrn, Akr1a1, Aldh1a2, Aldh3a2, Aldoa, Alg10, Ankrd46, Ap2m1, Arf1, Arl8a, Armcx2, Arpc5, Atf4, Atp1b1, Atp1b3, Atp5f1a, Atp5mk, Atp6v0c, Atp6v0d1, Atp6v0e2, Bcas2, Brsk1, Btbd2,
C1qbp, Calm1, Capns1, Ccdc47, Ccnl1, Cct4, Cct5, Cd151, Cd24, Cd81, Cdc42, Cfl2, Chmp5, Clk1, Clns1a, Clptm1l, Clta, Cnbp, Commd10, Copa, Coprs, Cox6c, Crabp1, Crim1, Crmp1,
Csnk2b, Ctsd, Cyb5r4, Cyc1, Dazap2, Ddah2, Def8, Dhcr24, Dip2a, Dld, Dnaja2, Dpysl4, Dpysl5, Dstn, Dtx3, Dusp1, Dync1i2, Dync1li2, Dynll1, Ebf3, Eef1g, Eid1, Eif1, Eif4g2-ps1, Eif5a,
Eno1, Ercc8, Fabp7, Fam3c, Fez1, Fh, Fntb, Fus, Gapdh, Gdi2, Glrx5, Gnao1, Gnas, Golm2, Gpc1, Grina, Gstm7, Gsto1, Hap1, Hdac6, Hif1a, Hint1, Hmgb1-ps33, Hmgn1, Hmgn2,
Hnrnpab, Hnrnph1, Hnrnpl, Hoxa5, Hoxa9, Hoxb5, Hoxb6, Hoxc9, Hsp90b1, Hspa5, Insig1, Ipo9, Irgq, Isl1, Isyna1, Itfg1, Kctd10, Kidins220, Kif5c, Ldhb, Mrps6, LOC100363838, LOC100912093, LOC102549726, Dpp3l1,
LOC678880, Rbbp4, Lrp12, Lrrc8d, Lsm3, Mab21l2, Maea, Maged2, Map1b, Mapre1, Marcksl1, Mcm7, Meis1, Morf4l1, Morf4l2, Mpped2, Mprip, Mpzl1, Mtch1, Mycl, Naca, Ndrg4, Ndufb9, Nedd8, Nefm,
Nipsnap3b, Nme1, Nop53, Npdc1, Nup62, Nup93, Odc1, P4hb, Pcbp1, Pdap1, Pebp1, Pfn2, Pgrmc1, Plk2, Pole4, Polr2m, Ppm1g, Ppme1, Ppp1ca, Ppp2cb, Prdx1, Prdx3, Prdx5, Prph, Prtfdc1,
Psma5, Psma7, Ptma, Ptn, Ptp4a1, Ptpn5, Qdpr, Rab18, Rab6b, Rabggtb, Rack1, Rbbp7, Rbp1, Reln, Adissp, Nicol1, Rheb, Rhob, Rnf10, Rnf146, Rnf2, Rnf44, Rpl14, Rpl23, Rpl26,
Rpl27a, Rpl28, Rpl3, Rpl5, Rpl6, Rpl7a, Rprm, Rps11, Rps19, Rps3a, Rps4x, Rps8, Rps9, Rtca, S100a10, Sae1, Samd10, Samm50, Sar1b, Sat1, Sdcbp, Sdhb, Sdhc, Sec61b, Serpine2,
Serpini1, Sft2d1, Slc12a5, Slc25a36, Slc25a4, Slc25a5, Slc49a4, Smarce1, Snca, Sncg, Snrpa1, Sod1, Srp14, Ssbp2, Stmn2, Stmn4, Stx16, Stx7, Sugp2, Sumo2, Sumo3, Tax1bp1, Tbcd, Tcp1, Tecr,
Terf2ip, Tial1, Timm23, Tmcc2, Tmem35a, Tmem59, Tmx1, Tmx2, Tnrc6c, Tpi1, Tppp3, Tprg1l, Tra2b, Trappc6b, Tsen34, Tspan14, Tspan3, Tspan7, Ttc5, Tuba1c, Tubb5, Tulp4, Txn1, Txndc15, Uba5,
Ube2e3, Ube2j2, Uchl1, Uqcrb, Usp5, Vdac2, Vps28, Vps35, Vps72, Yars1, Ywhab, Ywhah, Ywhaq, Ywhaz, Zfp330, ZH16, Zwint

Down-regulated or lower (308):
Acot7, Nrp1, Atp9a, Kras, Bpnt1, Mrfap1, Rnf182, Retsat, Cnot2, Matr3, Pcdh9, Sumo1, Cxxc5, Rps29, Paics, Elof1, Rpl38, Snrpel1, Thoc7, Atp5f1e, Dnajc6, Psmd12, Dkc1, Rps12, Purg,
Ddx24, Tacc2, Rps6ka6, Marchf7, LOC683751, Prdx2, Dhx9, Peg3, Kifbp, Rtn1, Rpl41, Ubc, Rpl37, Eno2, Aprt, Ube2ql1, Fubp1, Mtx2, Smarca5, Ndufa3, Atp5mc1, Ptbp2, Snrpc, Eif2s3y, Trappc2l,
Rps21, Qki, Arpc3, Cops9, Hnrnph3, Abhd17c, Uqcr10, Actr2, Pomp, Hoxd3, Hoxd10, Ppp3ca, Elavl3, Uchl3, Rps27a, Rpl37a-ps12, Rab3a, Sf3b1, Nudt11, Meis2, Prmt8, Rpl32, Ube2v2, C17h6orf62-ps1, Lrrc58,
Plcg1, Rbm3, Sccpdh, Sh3bp5, Dbn1, Tbpl1, Hnrnpu, Macroh2a2, Fstl5, Atic, Serbp1, Smarca1, Cnih1, Ctnna1, Acsl4, Rpl18, Ssrp1, Pip5k1c, Nudcd3, Rbmxl1, Hspa4, Snrpd2, Romo1, Slc30a3, Bcl11b,
Sst, Slc25a3, Cox8a, Nup153, Dpysl2, Ngfr, Tspyl4, Ndufb5, Ndufs6, Stmn1, Dnaja1, R3hdm1, Rbfox1, Ube3a, Prkcsh, Trim33, Rps28, Dhx36, Tnpo3, Tm2d3, Hoxa3, Pde7a, Sox11, Klhl13, Rps17,
Ndufb3, Fto, Hnrnpll, Rtn3, Vdac3, Skil, Cdh22, Ndufb11, Tp53bp2, Map2, Rpl36a, Ap3d1, Ptbp3, Nucleolin, Fat1, Cracd, Fcf1, Jund, Pou3f3, Uqcc2, Dhx15, Fads1, Sparcl1, Sub1, Fgf13,
Astn1, Srsf1, Orc4, Luc7l2, mt-Nd3, Tfg, Ptdss1, Vopp1, Kmt2e, Nsg1, Ccni, Zfp266, Cic, Ckap5, Dmxl2, Klhl7, Atp5mf, Dctn1, Cyp26b1, Hsp90aa1, Tusc3, Elp2, Aarsd1, Rpl13a, Gpc2,
Rarb, Dync1h1, Tnk2, Dynlrb1, Celf4, Mtrex, Nipsnap1, Thrap3, Supt6h, Ddx1, Uba52, Strip1, Hsd11b2, Gabrg2, Epm2aip1, Hsp90ab1, Prr13, Pja1, Ist1, Zfand6, Mycbp2, Nap1l2, Mcts1, Phf23, Glrx3,
LOC363306, Rpl30, Gpm6a, Mcts2, Uqcr11, Cacybp, Micu3, Rpl10, Atp5pd, Wdr6, Itm2c, Zfr, Rbm14, Plcxd3, Hoxc10, Dcaf7, Akirin1, Cadps, Sh3bgrl, Eef1e1, Ddx25, Uqcrc1, Kcmf1, Rpl36al1, B3galnt1,
Gria2, Plppr3, Rbbp4l1, Prrc2b, Abi2, Erh, Arhgap33, Gdi1, LOC100912222, mt-Nd2, Tmem132a, Hdac2, Atp6v1c1, Krtcap2, Snrpg, Serf1, Dgcr2, Elp3, Hspe1, Syt4, Mrpl53, Alcam, Pabpn1, Serinc1, Cox7c,
Cox7a2l, Hmgcs1, Fchsd2, Rpl29, Amotl2, Neurod1, Stmn3, Kpna4, Basp1, Rps6, Mrpl43, Vps29, Utp11, Mmd, Tspyl1, Snx3, Otud5, Foxp2, Bhlhe22, Ntm, Scg2, Nsa2, Elavl4, Ccnt2, Ints13,
Efnb3, Nefl, Ndn, Znhit6, Set, Cnih2, Mex3b, B3gnt5, Sap130, Zcchc18, Ids, Bcr, Eef1b2, Snrpd1, Gprasp2, Eif4ebp2, Sec61g, Elavl2, Zfta, Usp4, Zfp219, Pfkp, Tcf4, Zfp462, Hoxa11,
Wasf1, Pcdh18, Cert1, Rpl17, Eef1a1, Klhl9, mt-Co1, Tvp23b

Gene set: amyotrophic lateral sclerosis DOID-332 rat GSE7493 sample 682
Study: GSE7493
